Organism: Homo sapiens
Source: Harmonizome dataset Tahoe Therapeutics Tahoe 100M Perturbation Atlas
Set type: drug perturbation
Association: gene-drug perturbation associations by differential expression of gene following drug perturbation
Measurement: gene expression by RNA-seq

Increased expression (100):
- ERO1A (endoplasmic reticulum oxidoreductase 1 alpha)
- LOC112694756 (uncharaterized LOC112694756)
- TXNRD1 (thioredoxin reductase 1)
- PLEC (plectin)
- HSP90B1 (heat shock protein 90 beta family member 1)
- LAMC2 (laminin subunit gamma 2)
- NAMPT (nicotinamide phosphoribosyltransferase)
- MYH9 (myosin heavy chain 9)
- HDLBP (high density lipoprotein binding protein)
- HSPA5 (heat shock protein family A (Hsp70) member 5)
- SEMA4B (semaphorin 4B)
- SMAD3 (SMAD family member 3)
- H1-0 (H1.0 linker histone)
- LAMB3 (laminin subunit beta 3)
- ZMYND8 (zinc finger MYND-type containing 8)
- PGK1 (phosphoglycerate kinase 1)
- FAM13A (family with sequence similarity 13 member A)
- HOOK2 (hook microtubule tethering protein 2)
- PRRC2C (proline rich coiled-coil 2C)
- GCLC (glutamate-cysteine ligase catalytic subunit)
- P4HA1 (prolyl 4-hydroxylase subunit alpha 1)
- AHNAK (AHNAK nucleoprotein)
- RPL3 (ribosomal protein L3)
- ARRDC3 (arrestin domain containing 3)
- TOP1 (DNA topoisomerase I)
- CES1 (carboxylesterase 1)
- ASPH (aspartate beta-hydroxylase)
- HNRNPU (heterogeneous nuclear ribonucleoprotein U)
- OGA (O-GlcNAcase)
- UBC (ubiquitin C)
- CYP24A1 (cytochrome P450 family 24 subfamily A member 1)
- STC1 (stanniocalcin 1)
- EEF2 (eukaryotic translation elongation factor 2)
- ZC3H11A (zinc finger CCCH-type containing 11A)
- CTNNA1 (catenin alpha 1)
- PABPC1 (poly(A) binding protein cytoplasmic 1)
- LANCL2 (LanC like glutathione S-transferase 2)
- SLC38A1 (solute carrier family 38 member 1)
- WDR45B (WD repeat domain 45B)
- PPFIA1 (PPFI scaffold protein A1)
- RBPJ (recombination signal binding protein for immunoglobulin kappa J region)
- NGLY1 (N-glycanase 1)
- ATP1B1 (ATPase Na+/K+ transporting subunit beta 1)
- LRRFIP1 (LRR binding FLII interacting protein 1)
- ACBD3 (acyl-CoA binding domain containing 3)
- MARK3 (microtubule affinity regulating kinase 3)
- SOD2 (superoxide dismutase 2)
- DDX17 (DEAD-box helicase 17)
- BZW1 (basic leucine zipper and W2 domains 1)
- MACF1 (microtubule actin crosslinking factor 1)
- ARFGEF2 (ARF guanine nucleotide exchange factor 2)
- RICTOR (RPTOR independent companion of MTOR complex 2)
- ARID4B (AT-rich interaction domain 4B)
- STAT1 (signal transducer and activator of transcription 1)
- ANKRD11 (ankyrin repeat domain 11)
- TBC1D22A (TBC1 domain family member 22A)
- CEACAM6 (CEA cell adhesion molecule 6)
- KDM3A (lysine demethylase 3A)
- PPP2R2A (protein phosphatase 2 regulatory subunit Balpha)
- LMO7 (LIM domain 7)
- PTGS2 (prostaglandin-endoperoxide synthase 2)
- TPD52 (tumor protein D52)
- CANX (calnexin)
- MKI67 (marker of proliferation Ki-67)
- ENO1 (enolase 1)
- TNIP1 (TNFAIP3 interacting protein 1)
- APP (amyloid beta precursor protein)
- ANKRD12 (ankyrin repeat domain 12)
- NFE2L2 (NFE2 like bZIP transcription factor 2)
- BIRC3 (baculoviral IAP repeat containing 3)
- KANSL1 (KAT8 regulatory NSL complex subunit 1)
- HSP90AB1 (heat shock protein 90 alpha family class B member 1)
- PTPN12 (protein tyrosine phosphatase non-receptor type 12)
- GRAMD1B (GRAM domain containing 1B)
- CSDE1 (cold shock domain containing E1)
- ACTR2 (actin related protein 2)
- BIRC6 (baculoviral IAP repeat containing 6)
- DYNC1H1 (dynein cytoplasmic 1 heavy chain 1)
- DSPP (dentin sialophosphoprotein)
- ABCC1 (ATP binding cassette subfamily C member 1 (ABCC1 blood group))
- CTTN (cortactin)
- RAB6A (RAB6A, member RAS oncogene family)
- CAMTA1 (calmodulin binding transcription activator 1)
- SMURF1 (SMAD specific E3 ubiquitin protein ligase 1)
- ACSL3 (acyl-CoA synthetase long chain family member 3)
- NCKAP1 (NCK associated protein 1)
- NIPBL (NIPBL cohesin loading factor)
- SLMAP (sarcolemma associated protein)
- HYOU1 (hypoxia up-regulated 1)
- BCAR3 (BCAR3 adaptor protein, NSP family member)
- CPE (carboxypeptidase E)
- CAB39 (calcium binding protein 39)
- PTPRJ (protein tyrosine phosphatase receptor type J)
- BRWD3 (bromodomain and WD repeat domain containing 3)
- RNF149 (ring finger protein 149)
- OGT (O-linked N-acetylglucosamine (GlcNAc) transferase)
- WAC (WW domain containing adaptor with coiled-coil)
- SDC4 (syndecan 4)
- ANKRD10 (ankyrin repeat domain 10)
- AFF4 (ALF transcription elongation factor 4)

Decreased expression (100):
GAPDH EGR1 TMSB10 PHLDA1 MT2A ARIH1 NABP1 RPS3 GPRC5A INTS6 EGFR PDLIM5 FTH1 RPL37A RPS25 CD55 NSUN6 RPS12 SEMA3C RPL31 NR4A1 VMP1 MYO1E ZSWIM6 FTL
HOMER1 CXCL8 RPS23 RPLP2 HERC4 SLTM PDE4D VCL RPS19 RPS29 S100P CCNL1 NR4A3 NR4A2 FOSB TMTC2 ENO2 TRAPPC9 ADAM32 RPS17 TES PIK3R3 S100A10 RPL19 NBEAL1
MCTP1 SLC38A2 RPS13 RPS11 ANKRD37 ABL2 ARF4 OXSR1 SIK3 ATP2B1 PFN1 TEAD1 PATJ UGGT2 NHS SRGAP1 LGALS12 RPL5 MAML3 LRP12 VEGFC CATSPERB ANXA1 OCLN HMGA1
RPS15 RAPGEF2 RPS14 EPAS1 RPL30 PHLDB2 RPL36 PTEN MTHFD2L ATF4 VPS13B RPS8 FOS KRT86 ARL5B MAP3K13 BLZF1 MIPOL1 HNRNPC ATP1B3 AHR CYSTM1 ZBTB20 SMOC1 RIMS2

Gene list: Decitabine_NCI-H1573
Decitabine perturbation in NCI-H1573 cell line (Tahoe Therapeutics)
